Organism: Homo sapiens
Source: Harmonizome dataset LINCS L1000 CMAP Signatures of Differentially Expressed Genes for Small Molecules
Set type: small molecule perturbation
Association: gene-small molecule associations by differential expression of gene following small molecule perturbation
Measurement: gene expression by L1000 assay

Increased expression (376):
UFM1, KLF5, GFPT1, PXDN, IVNS1ABP, HPGD, FXR1, IRS1, NT5E, COMP, GPX3, CDKN1A, CCL20, SELENBP1, TMEM214, F3, PDGFRL, SELENOP, SECISBP2L, ATRX, DHRS3, IGFBP4, NUAK1, ROBO1, KCNK1,
H1-0, JMJD6, DNAJB9, NPY, BANK1, FOSB, TFPI, CCN2, ADAM10, EIF2AK3, CCNL2, CREB3L1, GATA2, MFAP5, COL4A2, BAZ2B, LETMD1, OAS1, SLC35F2, CLCN3, SND1, DDX17, IGFBP6, HMG20B, NLRP2,
LTBP3, PSD3, RBM47, SLC2A10, PHGDH, MCOLN1, CD55, STX1A, STK39, EML3, NEAT1, CDKN1C, MAFF, MARCHF8, RARRES1, SEL1L3, CTH, PDE4DIP, VILL, TPP1, TMEM59, SLC1A1, GOLPH3L, OLFML2A, ERGIC3,
FOXO4, TFF1, SLC38A1, SEL1L, LBH, LY75, DNAJC12, FOXO1, PBXIP1, TSPAN13, TGM2, ZDHHC6, MAGEA3, CYBA, SLC38A2, SYT1, HDLBP, KLF10, XIST, H2AC6, CD59, PILRB, TIMP3, XYLT1, TRAM1,
FOLR1, LXN, PRKCSH, ANK3, IGFBP7, MAOB, RALGDS, SUN2, ABAT, MSL1, BHLHE41, SOX4, RABAC1, SQSTM1, AMIGO2, ARL6IP5, CYTL1, C2CD2, ST6GALNAC5, PNKP, LGMN, PDK4, TCF7L2, TUFT1, MSX1,
GOLGB1, IRF9, LGALS8, BRD2, OGT, ASMTL, VNN1, SNCA, ITGAV, TRIM8, WDTC1, MYOF, SMAD3, MGP, MAOA, QPCT, IDO1, GABRP, TM9SF3, FAM114A1, KDELR2, GOLGA5, TPBG, CALU, ACBD3,
NUPR1, ALDH1A3, HOXA5, PJA2, DSE, PSAP, SKAP2, SPINT2, ICAM1, GAA, TXNIP, ZSWIM8, LITAF, TM4SF4, SSPN, LEPR, ESR1, XBP1, P4HTM, POLD4, ZNF331, CDK19, HBP1, LAMB2, PTCH1,
CDKN2A, MAN2A1, SAT1, EFNA1, IFI27, PIM1, ITGB5, LGALS3, BIK, MEF2C, IGF2BP3, CRABP2, GABARAPL1, PPFIBP2, APOD, USP6NL, SRRM2, AGR2, PIK3C2B, CD9, TNFRSF10B, CD44, MKNK1, PNRC1, CP,
GRIA2, MAGED2, DOCK9, GGA1, KCNN4, ST6GALNAC2, ITGB6, HSD17B11, BLTP1, RGL1, NBPF10, GAS1, ERBB2, CDK5RAP3, TSPAN8, HDAC6, ITGB4, CHRDL1, PDLIM5, HLA-E, ST6GAL1, VCAM1, WDR45, SNHG32, ERP29,
TCF4, LPIN1, GSDMB, SLC11A2, IGF1R, BECN1, SEC62, COPA, CDKN1B, ELK3, ATP9A, WASF3, HLA-DMA, SPATA20, KRT7, MARCKS, DUSP4, RSRP1, IRS2, GALNT7, TNFAIP6, HES1, PMEPA1, BTN3A3, CYB561,
NTS, CBS, IFI6, JMJD1C, CSGALNACT1, CALCOCO1, 1060P11.3, CFB, YIPF3, H2BC5, COL4A1, TFF3, CYTH1, TARBP1, EPAS1, DNAJB2, GDF15, PDE4D, TIPARP, CCND1, TNFRSF21, ELF1, GABARAP, FUCA1, ALDH1A2,
ARHGEF2, YPEL5, CREBL2, NR4A2, SCG5, SPSB3, SERPINA3, PRSS23, H1-2, RBM5, GCNT3, TM9SF2, EPHA3, STXBP2, CCPG1, ITIH5, CSNK1D, TSC22D3, USP9X, ACADVL, HECA, PYCR1, AQP3, ARFIP2, DCLK1,
IFITM1, SPINK1, DUSP6, RAPGEF2, KRT19, CXCL5, FAXDC2, RRBP1, FEZ2, TBC1D9, CCNG2, CHGB, SEC31A, UBE2B, UCP2, PLXNB2, MAF, LRP10, SEMA3C, PDZK1IP1, CARS1, KDELR1, BASP1, MAP7, C2CD5,
DEPP1, CPSF1, MLPH, PLSCR4, HTATIP2, MYO6, NOTCH2NLA, HSPG2, IDS, TPCN1, IDUA, SNAP23, CCDC92, GRN, CTDSP2, KDELR3, TMC5, BCL6, JUP, MMP7, TRPM4, PVALB, MAGED1, RNASE1, SIK1,
ADAM28, EIF4B, RBKS, TMBIM6, PIK3IP1, PDCD4, BLNK, SERINC3, NNMT, RELB, ATF4, NAV2, ETV1, GSN, HOOK2, HNMT, SLC39A6, NOP53, CEACAM6, LIMS1, SYBU, LGALS4, NET1, GOLGA8H, S100P,
CPS1

Decreased expression (330):
RRAGD, AGT, RADX, DHRS2, PAICS, ODC1, FDFT1, ELOVL6, DMTF1, SNRPA1, RELN, PSMD14, DTL, ANPEP, CCDC86, FH, RAB5IF, PHLDA1, EBP, CENPU, GCH1, RFC3, STMN1, RRS1, BBOX1,
NREP, FEN1, FCER1A, ATAD2, AGPAT5, FGL2, C3, SCN3A, LSM5, SRGN, PHB1, RAP2A, MRPL19, MRTO4, PPP1R3C, PFN2, ALDH3A2, TUBB2B, ATP5MC1, LAPTM4B, MCM2, UCHL1, FABP1, POLE2, LCMT2,
CHST15, IDH3A, TJP2, GNA15, CREB1, C1QBP, PRIM1, MAPKAPK3, SCGB1D2, RANBP1, LMNB1, PLN, TMSB15A, EMP2, FABP5, MSMO1, PRDX2, POLE3, FGFBP1, GINS2, CDC7, JPT1, ENPP2, DCTPP1, COTL1,
RGS2, DSG2, DUSP1, ENO1, DSCC1, TUBB2A, IL13RA2, SLC16A3, CDC6, SIVA1, CGRRF1, PFKP, THAP11, HMGB1, CALML3, RIOX2, EFEMP1, BNIP3, S100A7, ECI2, CORO1A, CCNA2, TSPYL5, SCGB2A1, HELLS,
HGF, CA2, IL1R2, OIP5, P2RY2, INSIG1, C6orf62, NDUFAB1, TMPO, PSMG1, FKBP4, RAD51AP1, VDAC3, H2AZ1, IDH2, NDUFA8, KLF4, CAV1, MCM6, NOP56, RPP38, KDM5D, MMP12, CILP, WIF1,
KRT13, TFRC, UCHL5, ATP6V0B, EIF5A, GLRX2, UCHL3, FADS1, PLAAT4, SPRR2B, DPYSL3, HLA-DRA, SMC2, CDC25A, WWTR1, CELF2, PROM1, PRPF4, CPA3, AKAP12, ATP5MC3, HBB, PCLAF, PGAM1, BBX,
GGCT, SPRR1A, CDK4, CYB5A, PCCB, HNRNPD, CYCS, RAD51, ACAT1, FXYD6, MRPL57, PGK1, MCM3, ASF1A, SOSTDC1, DLEU1, H4C3, CORO1C, SRM, CTNNAL1, CBX1, GUCY1A1, NQO1, PALLD, ADIRF,
MALL, CLU, CDC42, TRIM14, PCNA, CTSC, EGLN3, TIMM8B, WNT5A, FGFR3, HPRT1, PTPRZ1, MICU2, GINS1, HSPB8, EXO1, TCF21, KRT6A, MYH10, TCTN1, ATP5PB, LTF, GTF3A, CBR3, CASP7,
GAL, MYBL2, MLLT11, LY6H, HIGD1A, UNG, S100A2, PBX3, SPRR1B, SDC1, SORL1, MTERF3, SYNGR3, TMEM97, SERINC5, GPI, PTGES3, HNRNPAB, ME2, MIPEP, CX3CR1, MAN1A1, RBP1, CETN3, RDH11,
TSEN2, GYG1, MRPL13, SERPINE2, SLC2A3, GRPEL1, RFC5, CDK2, BMP7, NID1, CD24, DDX3Y, TEAD4, RPL26L1, BEX3, MMP3, MELK, CALML5, ACOT7, ATF3, HMGCS1, IFITM3, SESN1, MCM4, S100A9,
RFC2, HAT1, DUSP14, SLIRP, S100A8, NDN, ACAT2, TUBG1, TMEM158, MATN2, FLNC, TYRP1, DDIT4, CACYBP, MTCH2, SQLE, PKIA, FAM162A, KRT23, DPYSL2, EVI2A, ZMYM2, AK4, SLC43A3, ATG3,
PAPSS2, SPINK5, KRT1, TFDP1, CD200, UMPS, MLANA, RGS1, SMAD1, DBI, PIR, PTGER4, SNRNP25, SNX10, GNAS, DHCR7, CEP15, PPIF, PDGFRA, RRM2, CCNE2, SCARB1, RARRES2, HMOX2, NOP16,
RPS4Y1, FGFR4, ADM, KLK8, CSTA, FOSL1, RPP25, IL7R, HSPA14, TYMS, MCM5, MAD2L1, COX11, DHFR, GCLM, TMEM38B, ABCE1, KRT5, HSPH1, MCM10, SFN, TDO2, CHEK1, ORC6, PTGDS,
POLR3K, LMO4, HILPDA, ALDH3A1, CADM1

Gene list: BRD-K02708799_GSK-1059615_PC3_24_h_10_um
